# GSE151782_4_v_0_aim2_mouse

Organism: Mus musculus (genes given as human orthologs)
Source: Harmonizome dataset RummaGEO Gene Perturbation Signatures
Set type: gene perturbation
Association: gene-gene perturbation associations by differential expression of genes across RNA-seq samples from NCBI GEO
Measurement: gene expression by RNA-seq

aim2 / 0h strain background c57bl6 /variation control spleen cd4+ cells ko vs aim2 / 6h strain background c57bl6 /variation stimulation anti cd3/cd28 spleen cd4+ cells ko (RummaGEO, )

Increased expression (413):
SLC25A1, TMEM164, IL2, HCN4, PRORP, PDE6D, MED7, LMAN1, GSKIP, ZMAT5, TMEM80, YARS1, PACSIN1, DUSP23, GEMIN8, SLC33A1, EXOSC2, HIVEP3, SEPTIN4, SLC25A20, NFIX, MRPS27, CRTAM, AFG1L, SMARCB1,
RNF19B, VPS45, BID, PRM2, COMTD1, RGS3, ACTB, TNF, RTN4IP1, WDR73, HEMK1, FDPS, LCP1, PRNP, LIMK2, SOCS1, GFM1, IL2RA, TMEM242, SH3BP2, ECHDC1, PTPRCAP, PWP2, PSMB9, CDCA7,
UBLCP1, TUSC3, IDE, JAML, MRPL39, TSLIG1, LAMTOR4, KDELR2, CD200, ERCC6L2, PARP9, MMD, NPEPL1, TRMT5, CNN2, PLAC8L1, LRRC51, TP53RK, ZNHIT1, SOX12, COX15, XAF1, OSTN, PTPN6, RBCK1,
BANP, SLCO4A1, TMC8, ETFBKMT, PPP3CC, TMEM260, SYN3, FAABTP, CBX5, VMA22, GLIPR2, MVB12A, GTF2H4, GRAMD1B, GYS1, KXD1, SLC30A2, DOLPP1, DUSP6, IFT27, MCPH1, TAP2, BCAT1, TSFM, SLC25A11,
DCTD, NABP2, COPS7A, SEPTIN9, MAP4K1, STAP1, YBEY, CCDC85B, SNX6, SINHCAF, UBE2F, STAT2, TSEN2, GUSB, NAA38, CRYL1, RPS6KA1, TBCCD1, GIPC1, ST3GAL4, DCP1B, CCDC116, IL3, RBKS, TUBA1C,
TRMT61A, PANK2, SRM, DECR2, TXN, NDUFAF3, LGI2, TMEM109, CRELD2, DTD2, PSPH, CDC123, TATDN3, NUDT5, ALDH18A1, ADPRH, METTL8, PRPF40B, GNG12, ZNF22, ANP32E, PRR5, SPRY4, GFI1, NMNAT3,
SLC22A13, POLD1, SEZ6L2, TRIM68, GFM2, ANTKMT, SNN, C5orf22, LIPT2, LIF, IGF2BP1, ELMO2, LYPLA2, EGR1, SNAP47, GPR83, VMA12, IRAG2, EGR2, LDLR, RPP40, ALDOA, FLAD1, UMAD1, DPAGT1,
NPW, RHBDD2, JOSD2, ABHD14A, QNG1, DHX34, USP5, CEP131, ARL5A, LSS, LAP3, EME2, RECQL5, SLC27A3, PIGU, C9orf152, COMMD10, DLK2, FLOT1, ACTR3, KCTD13, PTP4A3, PGD, BKGD, TYW2,
TXNDC12, AMPD2, TELO2, COASY, HIKESHI, BTBD19, SMYD2, BCL9, DZIP3, HK1, CDYL2, SLC14A1, PEX6, KEAP1, TOMM40, TDP1, CWC27, CRTAP, B4GALT5, PIBF1, SFXN1, ARL2, CISD3, UCN, HIBCH,
GORASP1, TOMM40L, PROS1, LRWD1, CAMK1G, PDIA4, BLOC1S6, PHLDA3, CNDP2, PFN1, PDIA6, EIF4G3, SHMT2, OST4, AEN, ATXN10, LAD1, IL15RA, CCDC50, SUPT3H, FLYWCH1, SDF2L1, MPZL2, AK2, LGALS3BP,
PFAS, TASP1, UTP11, SLC25A47, VPS35L, CCDC191, PRPF31, NMNAT1, EZH2, NDUFAF7, SLC25A39, PRAF2, TREML2, KLHL26, FAAP20, DNAJC4, TIMM10, AGPAT2, CSTF3, METTL27, SLC9A8, HMGCS1, CHLSN, SRSF1, SHFL,
ZC3H7B, CD48, LTA, ORMDL2, PTGR2, TADA2A, MECR, TMEM143, SUMF1, FDFT1, TG, C11orf98, RABL3, MTG1, GPR84, SIRT6, CHID1, WDR25, BDH2, COL6A2, MYC, CDCA7L, ACOT7, MTHFSD, DET1,
ARL6IP4, C12orf57, CDKL3, YDJC, AAAS, TIMM17B, SLC35H1, MRPS2, PPCS, TMEM69, DHX58, SPRY1, MCOLN2, TPST1, SLC29A1, SYNGR1, HERC6, HDHD2, SRR, ADAMTS6, ZNF205, UBE2M, IFT38, OGG1, B3GALNT2,
SNRPA, RCN1, MRM3, TMEM230, PARP12, SERPINC1, MTLN, SSU72, BBS10, MEA1, ALG3, AGPAT1, PLA2G6, CENPB, TMEM140, ACSL5, ARHGAP39, CRADD, CPSF3, DNMT3A, ANKRD27, MAPRE2, ZRANB2, SLC16A13, HLA-DMA,
TRIM37, NSDHL, ERG28, PHKB, APOBEC3H, AKAP1, VTI1A, RMI2, PGGT1B, MYO6, ERI3, BBS12, ADK, NFU1, RTP4, AARS1, SEMA7A, POFUT1, WARS1, IL12RB1, IMPA1, MEAK7, TRMT10A, SQLE, TRIM8,
MIGA2, TAFA3, HRH2, TAF1A, RPP38, ZSWIM9, KLHDC2, METTL21A, FJX1, AOC2, BATF, FAM162A, GALK1, VMP1, YWHAG, ARHGDIG, PRDX5, HHIPL2, EEF1E1, PIH1D1, CFAP53, ISOC2, NDUFC1, CD274, NCEH1,
UROS, LHFPL1, MAPKAP1, THAP1, ARMC9, IDI1, PTX3, USP18, DDOST, PGBD1, CASP8, CETN2, C3orf18

Decreased expression (642):
ABCA1, ABCB9, ABCG1, ABHD16A, ABL1, ABTB1, ABTB3, ACAP3, ACD, ACKR3, ACP3, ACSL3, ACTR1B, ACTR5, ACTR8, ACVR2A, ADAM9, ADGRB1, ADGRE5, AFF1, AFF4, AGAP3, AHDC1, AIG1, ALKBH6,
AMIGO2, AMMECR1L, AMZ2, ANAPC2, ANKRD13A, ANKRD50, ANKS3, ANTXR2, APLP2, APPL1, ARHGAP31, ARHGEF10, ARL5B, ARMCX2, ARRDC3, ASXL1, ATAD2, ATG2A, ATG4B, ATG4D, ATL3, ATP6V0D1, ATXN7, AXIN2, B4GALT1,
B4GALT3, BAIAP2, BAMBI, BCKDHA, BCL6, BCOR, BEND4, BIRC2, BMX, BNIP3L, BOLL, BRAF, BRD1, BRD8, BROX, BSDC1, C6orf62, C9orf153, C9orf72, CABLES1, CAMK1D, CAMK4, CBARP, CBX4, CCAR1,
CCDC117, CCNG2, CCNT1, CCNYL1, CD109, CDAN1, CDC27, CDC50A, CDIP1, CDK11B, CENPL, CERS5, CERT1, CFAP20, CHD2, CHMP1B, CHP1, CHRNE, CHUK, CLASP2, CLK1, CLK3, CLN8, CNNM4, CNOT6L,
CNST, COQ10B, COQ8A, CPEB2, CPM, CRACR2A, CREM, CRTC2, CRYBG1, CSNK1D, CSNK1E, CSRNP2, CSRP1, CTNNB1, CTPS2, CWC25, CYTH2, CYTIP, DAAM1, DAPK3, DBF4, DCAF12, DCAF6, DCTN4, DDI2,
DDX6, DENND4A, DENND5A, DGAT1, DHRS1, DHX40, DIAPH1, DIP2B, DLGAP4, DNAJB12, DNAJB4, DNAJC12, DNAJC18, DNASE1L3, DNM2, DOCK10, DTX1, DTX4, DUSP1, DUSP10, DXO, DYNC1LI1, DYRK1A, EDC4, EDEM1,
EED, EFNB2, EGLN2, EIF2AK3, ELF2, ELL2, ELOVL5, EMD, EMSY, EPAS1, EPB41, EPB41L2, EPHX1, ERBIN, ERO1B, ESCO1, ESYT2, ETFDH, ETS2, EXT1, EZR, FAAH, FAM107B, FAM117B, FAM53C,
FAM76A, FAM91A1, FANCC, FANCM, FBRS, FBRSL1, FBXL3, FBXO11, FBXO25, FBXO32, FCHO2, FCHSD1, FEM1C, FEZ2, FGD3, FLCN, FLNB, FNDC9, FNIP1, FOS, FOSB, FOSL2, FOXF1, FOXO1, FRAT1,
FRAT2, GABPB1, GABRR2, GALNT2, GALNT7, GCH1, GDAP2, GDI2, GLA, GLS, GLS2, GMNN, GNA11, GNA13, GNAT1, GNPDA2, GOLPH3, GOT1, GPAT3, GPBP1L1, GPCPD1, GPN3, GPR132, GPR157, GRAMD2B,
GRB2, GRB7, GRIN2B, GTF3C1, GTPBP1, GXYLT1, GYPC, HADHB, HBP1, HDAC6, HDLBP, HECA, HEG1, HELB, HERPUD1, HERPUD2, HEXIM1, HEY1, HLF, HMCES, HPS4, HSDL2, ICOS, IER5, IFNAR1,
IFNGR1, IFRD1, IGF2R, IGFBP4, IGSF8, IL17RA, IL21R, IMPACT, ING3, INPP5D, IP6K2, IQGAP2, IRAK3, IRF2BP2, IRF6, IRS2, ISCA1, IST1, ITPK1, ITPKB, JAK2, JARID2, JMJD1C, JMY, JUNB,
KANSL3, KAT6B, KCNH1, KCTD12, KDM2B, KDSR, KIAA0040, KIAA0930, KLF11, KLF6, KLHL15, KLHL24, LANCL2, LATS2, LDLRAD4, LEMD2, LEMD3, LGMN, LIMCH1, LIN54, LMBR1L, LMBRD1, LPXN, LRIG1, LRPAP1,
LRRC8D, LRRFIP1, MACO1, MADD, MAMDC2, MAML1, MAN1B1, MAP1LC3A, MAP1LC3B, MAP3K1, MAP3K14, MAP4K4, MARCHF3, MARCHF7, MARK4, MAST4, MATCAP1, MAU2, MBNL2, MBTD1, MDH1, MDM2, MEF2D, MEST, MEX3B,
MEX3C, MFSD6, MGRN1, MIA3, MIDEAS, MIER1, MKLN1, MKNK2, MKRN2, MOGAT2, MOSPD1, MTHFR, MTMR12, MTMR14, MTMR6, MXD4, MXI1, NCK2, NCSTN, NDEL1, NEIL1, NEURL3, NFKBIA, NFYA, NHERF1,
NMNAT2, NNAT, NPTX1, NR1D2, NR3C1, NR4A3, NRBF2, NRBP1, NSG2, NUP98, ODC1, OGA, OLFM2, OSBPL8, OSTF1, OSTM1, OTOGL, OTUD3, P2RY14, PAFAH1B1, PAIP2, PAK1, PALM2AKAP2, PAN3, PARD6G,
PARP8, PCGF5, PCSK7, PDE4B, PDE4D, PDE7A, PEA15, PEAK1, PER1, PGAP1, PGM2L1, PHAF1, PHF1, PIK3C2B, PIK3CA, PIK3R1, PIP5K1C, PLAG1, PLCXD2, PMEL, PNRC1, POLG2, POR, POU6F1, PPARD,
PPFIA1, PPM1B, PPP1CB, PPP1R15A, PPP1R16B, PPP1R37, PPP2R2D, PPP6R3, PRDM10, PRKAR1A, PRKCB, PRMT2IP, PRR14, PRR7, PSD, PSEN2, PTPRU, PTTG1IP, PXK, PXN, QKI, R3HCC1L, RAB11B, RAB14, RAB3IP,
RAB43, RAB8B, RAD18, RAD21, RALBP1, RAMP3, RASGRP2, RB1CC1, RBBP8, RBFA, RBM39, RBM5, REL, RELB, RELL1, RETREG3, RFXANK, RGS2, RIC8A, RIOK1, RIOK3, RNF103, RNF145, RNF157, RNF2,
RNF40, RNF8, RPS27A, RRAD, RSBN1L, RSRC2, S1PR1, SAMD11, SAMD8, SARAF, SCARB2, SCYL2, SDCBP2, SEC16B, SEC62, SEL1L, SERINC1, SERINC3, SESN1, SESN2, SETD1B, SETD3, SF3B1, SGK1, SGTB,
SH2B1, SH3BP4, SIAH3, SIDT2, SIK1, SIPA1L1, SIRT1, SIT1, SKI, SKIC2, SKIL, SLAIN1, SLC15A4, SLC20A1, SLC25A25, SLC25A28, SLC25A3, SLC25A36, SLC30A1, SLC35D1, SLC35E2B, SLC35F6, SLC38A12, SLC38A2, SLC38A3,
SLC41A1, SLC43A2, SLC9A9, SLK, SMAD4, SMAD7, SMPD2, SNTB1, SNX18, SOCS3, SORL1, SPAG4, SPAG9, SPATA19, SPATA2L, SPATC1, SPECC1L, SPNS1, SPSB3, SPTY2D1, SQSTM1, SRPK2, SRRM1, SRRT, ST7,
ST8SIA4, STAT3, STAT5A, STAT5B, STAU1, STK11, STK17B, STK35, STK4, STX5, SUCO, SUN1, SYF2, SYNJ2, SYTL2, TAB2, TACC1, TAF1, TAPT1, TAX1BP1, TBC1D1, TBC1D31, TBC1D8B, TBK1, TCF25,
TCP11L2, TEC, TECTA, TESC, TEX2, TFE3, TFIP11, TGIF1, TINF2, TIPARP, TJAP1, TM2D2, TMCC3, TMEM120A, TMEM123, TMEM65, TMF1, TMX4, TNFAIP3, TNFRSF1A, TNFRSF1B, TNIP1, TOB1, TOB2, TOLLIP,
TOMM34, TOP2B, TP53BP2, TP53INP1, TP53INP2, TPM4, TPST2, TRAFD1, TRIM13, TRIM39, TRPC1, TRPC4AP, TRPS1, TSC22D2, TSC22D3, TSHZ1, TSPAN13, TTC7A, TUBB2A, TUT7, TWF1, TXNDC16, UBALD1, UBAP1, UBE2J1,
UBN1, UBR2, UHRF2, ULK1, UNC45A, USP12, USP2, USP38, USP48, USP9X, VCL, VGLL4, VPS37B, WAC, WBP1L, WHAMM, WIPI2, WNK1, WSB1, YES1, YIPF3, YTHDC1, ZBTB1, ZBTB10, ZBTB11,
ZBTB21, ZBTB49, ZC3H12A, ZFAND2A, ZFAND2B, ZFP36L2, ZFP62, ZFYVE28, ZHX2, ZMYM1, ZNF326, ZNF382, ZNF410, ZNF654, ZNF703, ZSWIM4, ZSWIM6

Study: GSE151782
Link: https://rummageo.com/term-search?q=GSE151782
